BRD-K61717269_-666_MCF7_6.0_h_10.0_um
Homo sapiens, Harmonizome dataset LINCS L1000 CMAP Signatures of Differentially Expressed Genes for Small Molecules

Set type: small molecule perturbation
Association: gene-small molecule associations by differential expression of gene following small molecule perturbation
Measurement: gene expression by L1000 assay

Increased expression (120):
RARRES2, KLF4, CHAC1, ACKR3, FOSL1, FBXO2, TRIM22, PNMA2, CA9, F3, PHLDA2, RNASET2, SPARC, GOLGA8A, PLLP, HILPDA, PDZD2, ITM2A, GOLGA8B, AK4, FGFR3, NUPR1, TNIP1, SLC16A3, FOS,
VEGFA, SYBU, DDIT4, NFIL3, PLOD1, TNS1, MT1E, PEG3, P4HA1, ASS1, CDKN1A, SLC2A3, DKK3, PKM, PGM1, IFI27, RPS4Y1, TGFA, TFRC, ALDOC, TMEM45A, FADS1, SCD, NREP, CSRP2,
DDX3Y, S100P, TLCD3A, IER3, 1060P11.3, FXYD3, GLRX, STC2, GBE1, TNNC1, SELENOP, TSC22D3, MT1X, PFKFB3, NDRG1, TSPAN8, LOXL2, ALDOA, CXCL8, BNIP3, HK2, GPX3, TMEM100, P4HA2, BLCAP,
TF, SLC6A8, ADM, BNIP3L, FABP7, GADD45B, TPP1, SPAG4, PDGFA, PFKP, FOLR1, FAM162A, STC1, GPI, MAFF, MEF2A, INSIG2, ENO2, RGCC, WDR45B, PLOD2, SESN1, MDK, EGLN3, PPP1R3C,
TNS3, ENO1, FN1, KLF10, MXI1, PDK1, SIK1, NOL3, PPFIA4, BHLHE40, EGR3, KDM3A, PGK1, BHLHE41, CDKN1C, LOX, PLEKHB1, SLC2A1, COXFA4L2, PLAGL1

Decreased expression (36):
- ACTG2 (actin gamma 2, smooth muscle)
- AKT3 (AKT serine/threonine kinase 3)
- ASPM (assembly factor for spindle microtubules)
- AURKA (aurora kinase A)
- BCHE (butyrylcholinesterase)
- CCL5 (C-C motif chemokine ligand 5)
- CDC20 (cell division cycle 20)
- CENPF (centromere protein F)
- COL3A1 (collagen type III alpha 1 chain)
- DIPK1A (divergent protein kinase domain 1A)
- ESR1 (estrogen receptor 1)
- FYB1 (FYN binding protein 1)
- GATA3 (GATA binding protein 3)
- GNG11 (G protein subunit gamma 11)
- GNLY (granulysin)
- GTSE1 (G2 and S-phase expressed 1)
- HPGD (15-hydroxyprostaglandin dehydrogenase)
- KIF14 (kinesin family member 14)
- KIF20A (kinesin family member 20A)
- KPNA2 (karyopherin subunit alpha 2)
- MYBL1 (MYB proto-oncogene like 1)
- NEK2 (NIMA related kinase 2)
- NRGN (neurogranin)
- PLA2G7 (phospholipase A2 group VII)
- PLK1 (polo like kinase 1)
- PPBP (pro-platelet basic protein)
- PSRC1 (proline and serine rich coiled-coil 1)
- RACGAP1 (Rac GTPase activating protein 1)
- SCGB2A2 (secretoglobin family 2A member 2)
- TDO2 (tryptophan 2,3-dioxygenase)
- TGFBR3 (transforming growth factor beta receptor 3)
- TOP2A (DNA topoisomerase II alpha)
- TPX2 (TPX2 microtubule nucleation factor)
- UBE2C (ubiquitin conjugating enzyme E2 C)
- UBE2S (ubiquitin conjugating enzyme E2 S)
- UPK1B (uroplakin 1B)
